Huntington's disease DOID-12858 mouse GSE19780 sample 527
Mus musculus, Enrichr library Disease Perturbations from GEO

Study: GSE19780
Set type: genes differentially expressed in disease samples or models against controls
Resource: http://www.ncbi.nlm.nih.gov/geo/

Up-regulated or higher (306):
1200016E24RIK, 1700030K09Rik, 1810013A23Rik, 2010315B03Rik, 2510017J16Rik, 2900092D14Rik, 3930401B19Rik, 4833441D16Rik, 4930578G10Rik, 4931432E15Rik, 5330406M23Rik, 5330409N07Rik, 8030445P17Rik, 9130022E09, 9630005C17Rik, A730056I06Rik, A930035E12RIK, Abhd6, Ache, Acsl5, Adam11, Adam19, Aga, Agpat1, AI506816,
AI594671, Aldh1a2, Ano8, Dao, Arhgdig, Atg4a, Atp23, AU019559, AV099323, B130021B11Rik, B230217C12Rik, B9d1, BC022687, BC030308, Bcdin3d, Bmp6, Bmyc, Bpifb1, Bpnt1, C1qa, C1qb, C1qc, C230098O21Rik, C76872, Calml4,
Camk1g, Carmil3, Casq2, Cbln4, Cbs, Ccnd1, Ccne1, Cd24a, Cd68, Cdc37l1, Cdc42ep4, Cep19, Chadl, Chd1l, Chst1, Cisd3, Clic6, Coch, Col4a2, Col5a1, Col8a2, Coq8b, Crhr1, Ctxn1, Cyb561d2,
D19Ertd409e, Dars2, Dcpp2, Ddx20, Decr2, Dgkb, Dhrs13, Dhx40, Dkk3, Doc2a, Dolpp1, Dstn, Dync1li1, Eapp, Ecel1, Ech1, Ecrg4, Lbp, Ehmt1, Elmo1, Emb, Emc9, Enpp2, Epop, Exoc6b,
F5, F8a, Fam124a, Fam177a, Fam193b, Fhit, Fkbp1b, Fkbp3, Folr1, Fstl1, Fstl5, Rgs16, Gdpd3, Galt, Gli1, Gm11266, GM19651, Gm1976, Gm20081, Gm2897, Gm3373, Gm6030, Gm6756, Gm8350, Golt1b,
Gpr68, Gprasp2, Gpx3, Grm4, H4c2, H4c3, Hbb-b1, Hbb-b2, Hnrnpl, Hpn, Hspb6, Htr2c, Hyou1, Dap, Ifit2, Ifitm2, Ifitm3, Ifna1, Igfbp2, Igfbp5, Igfbp6, Il22, Islr, Itfg2, Izumo4,
Jazf1, Kantr, Kcnb1, Kcne2, Kcnip3, Kcnj13, Kctd6, Kl, Klhl13, Klhl42, Lamb2, Lamp5, Lcmt2, Ldoc1, Lims2, LOC100047957, LOC100504128, LOC100505027, LOC102635290, LOC552902, Lpl, Lrrc24, Lsm11, Lsm12, Ltbp2,
Lypd1, Lyz2, Map2, Mbd6, Mdfic, Mettl25, Mfrp, Mir670hg, Mlh3, Mpp4, Mrpl55, Msto1, Myef2, Naga, Necab2, Necab3, Nelfcd, Ngef, Nhlrc1, Nme5, Nnat, Arc, Nrn1, Ociad2, Mia,
Otx2, Ovca2, Paip1, Panx1, Pars2, Pcolce, Pde1b, Pde4a, Pdia4, Pepd, Perp, Pex12, Pgpep1, Pnma3, Pnpla3, Polr1c, Rbp4, Ppp1r10, Ppp1r1a, Prcc, Prickle2, Prkcq, Prss22, Cap1, Ptpn22,
Ptprn, Pycr2, Rarb, Rbp1, Rgs11, Rgs8, Rhoj, Rimbp2, Rnaseh2c, Rpp25l, Rprm, Rps4l, Rpusd4, S100a1, Scn4b, Serinc2, Sertm1, Spp1, Shc3, Skp1, Slc13a4, Slc17a6, Slc1a1, Slc27a2, Slc29a4,
Slc47a1, Slc7a4, Snapc1, Sostdc1, Sox8, Spata7, Spred3, Spsb4, Srgap2, Srp54a, St6galnac5, Stk25, Syt16, Syt5, Tcirg1, Tedc2, Tgfb1i1, Tgtp1, Tifa, Timm9, Tjap1, Tmem234, Tmem59l, Tmem98, Tnc,
Tox3, Trank1, Triobp, Trip6, Trpt1, Tshz3, Tspyl1, Ttll1, Ttr, Ttyh2, Tubb2a, Tunar, Twf1, Ubc, Unc13a, Unk, Vat1l, Vgf, Vma22, Vmn2r29, Vwf, Wdfy2, Wdr90, Xaf1, Xist,
Zdbf2, Zdhhc22, Zfhx2os, Zfp612, Zfp626, Zfp960

Down-regulated or lower (294):
0710001D07Rik, 1110038B12Rik, 2310058N22Rik, 2310076G05Rik, 2900019E01Rik, 5330428N10Rik, 9230108I15Rik, 9630021D06RIK, A2m, A430102J17Rik, A930004J17Rik, A930018M24Rik, Aard, Adat2, Agmo, Ago2, Ahctf1, AI314604, AI314760, Amy1, Arrdc3, Arsg, Asl, Astn2, Astx5,
Atxn1, B130040O20Rik, B230354K17Rik, B3gnt9, Bach2, Bag3, Bbc3, BC003331, BC022960, Btg2, C030009O12Rik, C130057M05Rik, C77673, C78760, Cacna1c, Cacna1g, Cacng4, Casp2, Ccdc117, Ccdc59, Ccn2, Ccne2, Ccng2, Cd34, Cdh1,
Cdh11, Cep290, Ciart, Clec3b, Clk1, Cnnm1, Cntnap1, Col9a2, Comp, Coq10b, Crtam, Csgalnact1, Cthrc1, Cutc, Cwc22, Cxcr4, Cyp2d22, D15Ertd509e, D530037H12Rik, Dact1, Ddah2, Ddit4, Ddx3y, Ddx6, Dhcr7,
Dnajb14, Dusp1, Dusp5, E230008J23Rik, E330018D03RIK, Eif2s3y, Eola1, Nbl1, Erdr1x, Etnk1, Etnppl, Etv1, Fam241a, Fam32a, Fam43a, Fbxo31, Fcho1, Fgf1, Fntb, Fos, Foxj1, Fxyd6, Gabra4, Gabrg3, Galc,
Galnt15, Gas5, Gdpd1, Gkn3, Gm10336, Gm14326, Gm14399, Gm14419, Gm19439, Gm4354, Gm5083, Gm5089, Gm6277, Gm8096, Gmppa, Gng7, Golga7b, Gprin3, Gstt1, Gucy1a1, Hapln4, Haus3, Hdac8, Hebp1, Hhatl,
Hmcn1, Hspa1a, Hspa1b, Hspa2, Ier2, Ifi30, Ifit3, Il20rb, Il33, Ing2, Rif1, Ippk, Irak1bp1, Irf2, Irs2, Itga6, Jun, Junb, Kcnip4, Kcnj12, Kcnk3, Kcnk9, Kif26b, Klf16, Klk6,
Kti12, Lhfpl3, Lmo2, Lnx2, LOC100503146, Lppos, Lratd1, Lrp6, Lypd6b, Manba, Map2k6, Marveld2, Maz, Mbd2, Mcam, Med20, Mex3b, Mex3d, Micu2, Mknk2, Mkrn3, Morn2, Mpp7, Mrps27, Mthfd1l,
Mtm1, Mtss2, Naf1, Napepld, Neb, Nell2, Nhlh2, Nol8, Npas4, Nr4a1, Nr4a2, Nudt19, Optn, Otud1, P2ry1, Pak5, Palm, Pam, Paqr6, Parp12, Parp8, Pcdh17, Pcdhb3, Pde10a, Pdk4,
Pdlim2, Per1, Per2, Phtf1, Pik3ip1, Pisd-ps1, Pisd-ps3, Plekhd1, Plk5, Plvap, Ccn3, Pnp2, Ppfia2, Ppm1d, Ppp1r14c, Ppp1r1b, Prdm15, Proca1, Prxl2c, Pth1r, Rad52, Rad9a, Rasd2, Rbbp9, Rbm3,
Rbm43, Resf1, Rftn1, Rgma, Rnd1, Rnf130, Rnf208, Rnu7, Rpgr, Rras, Cabp1, Sap30, Sbf1, Sbsn, Serpinb1a, Serpind1, Siah1b, Slc14a1, Slc2a4, Slc39a11, Slc4a4, Slco1a4, Slit3, Sln, Smarca2,
Smg1, Smim10l1, Smim45, Smim48, Smpx, Snhg12, Snhg14, Snord47, Sorcs3, Sp4, Sphkap, Spin2c, Srsf12, Ssbp4, Stat2, Stk10, Stum, STXBP3A, Sycp1, Syde1, Tagap1, Tef, Them6, Tiparp, Tmem14c,
Tmem198b, Tmsb15l, Tob2, Trub2, Tsen54, Tulp4, Wee1, Xkr6, Xlr3b, Ywhaz, Zfp386, Zfp395, Zfp418, Zfp58, Zfta, Zmym1, Zswim3, Zswim7, Zzz3
